ADAM19
Homo sapiens, Harmonizome dataset CM4AI KOLF21J CRISPRi Gene Perturbation Atlas

ADAM metallopeptidase domain 19. This gene encodes a member of the ADAM (a disintegrin and metalloprotease domain) family. Members of this family are membrane-anchored proteins structurally related to snake venom disintegrins and have been implicated in a variety of biological processes involving cell-cell and cell-matrix interactions, including fertilization, muscle development, and neurogenesis. This member is a type I transmembrane protein and serves as a marker for dendritic cell differentiation. It has been demonstrated to be an active metalloproteinase, which may be involved in normal physiological processes such as cell migration, cell adhesion, cell-cell and cell-matrix interactions, and signal transduction. It is proposed to play a role in pathological processes, such as cancer, inflammatory diseases, renal diseases, and Alzheimer's disease. [provided by RefSeq, May 2013] (NCBI Entrez Gene Database, 8728)

Set type: gene perturbation
Association: gene-gene perturbation associations by differential expression of gene A following perturbation of gene B
Measurement: gene expression by RNA-seq

Increased expression (231):
TMPRSS11A HES3 OR10A6 FCGBP LYVE1 OLIG3 TAS2R1 TAL2 GFI1 SFTPB TNFRSF9 DGAT2L6 DCAF4L1 HLX FOLR1 ENPP6 INHBB FGF21 IYD GPR52 SPINK6 TMEM176A FGL2 TNS4 KCNE4
GAD1 FAM9B KIAA1755 PMCH LHX6 CNDP1 DDX53 CCDC87 RNASE6 IL23R SLC22A9 OR4D9 MEIKIN NUDT18 TMEM121 GNRHR B3GNT3 TRPC5OS MYO16 LGALS4 LGALS9 MYO1A PRSS21 CATSPERH PPP1R2C
H1-8 CCDC187 AJM1 TRARG1 MARCHF10 SELP ARX LOC124906892 PNLIPRP1 GARIN4 MEIOSIN SPMIP11 CIMIP4 ZC3H11C LY6S PRR20G FAM240C NOTCH2NLB LOC124903233 H3C13 CCDC197 PDC SLC2A5 APOBEC4 SLC22A25
PSAPL1 FAM43B TMIE PVRIG FPR3 SLC22A10 SLC22A14 COL19A1 C1QL3 C1QTNF1 BDKRB1 GRAP THBS1 PXDC1 NPIPB7 LRRC73 C7orf57 NPFF PIWIL3 OR2L2 GPR75 WFDC13 CALML6 NCR3 S100Z
MAP3K19 KLF1 BPIFB4 HPD FAM177B PKDREJ C16orf78 RAD51AP2 RGSL1 HSF4 IRGM LRRC36 MORC1 APOD NIM1K MRGPRE KCNA6 DYDC1 MAB21L1 FAM209B PCDHGA2 PRH2 OR5B2 LYPD5 QRFP
GCGR NKX6-2 C10orf105 FKBP1C NPY2R PRSS33 LRRC3 TIGIT FBXO40 ZNF843 LRRC15 LRRC19 ITGB6 SLC4A1 ANKRD53 SCNN1B ZPBP AGR3 SHOX WDFY4 TGM1 POU3F2 NRBP1 LRRC31 CHRM4
NPAS4 RNF222 RNF224 BIN2 ANXA8 MSANTD1 POTEF PSD2 IRX3 GLB1L OR51I2 TCN1 SPINT4 TAS2R43 RNF43 KCTD1 ARL3 PTPRJ SEPTIN8 STAC3 CSF1 TFAM COMMD3 DCDC1 BMP1
EXO1 CACNG5 CLK3 PRSS23 MYO10 AP3B2 CASP7 SERINC5 ACSM1 FZD2 DENND2B SLA2 SCAND1 POU5F2 TTC24 CYP2C8 ARSI SPRR2F TMLHE CRB1 PRELID3B APPL2 ESR2 SKP1 SLC10A7
ZNF264 ZBTB44 HSDL2 CNGA1 LINC02610 SAMSN1 ZNF83 FRAT2 TMEM35B ZBTB47 NLRP7 OCA2 HLA-DMB SPMIP3 DIAPH2 AGFG1 TMEM87A PSD4 SAP25 PODNL1 C2CD4C ZNF296 TMBIM1 NUDT16 JAK3
GPR160 MRPS28 CEP162 ABHD12 CA12 MYADM

Decreased expression (108):
WAS, VTCN1, LIPI, ABCA10, HSPB2, KCNRG, RSAD2, SMKR1, EFCAB5, SFN, FAM167A, TPH1, OXTR, XCL1, BTC, SOX30, SLC22A6, C22orf23, ABCD1, HSF5, RAG2, SERPINI2, MAOB, TPPP2, TSPAN16,
LDLRAD2, KIFAP3, ADGRD1, C2orf72, KCNA2, EPHA10, CD53, HAP1, GAB3, GRK3, A2ML1, RASAL3, WHAMM, ERI2, BAMBI, SMAP1, RPL26L1, PRKD1, DGKK, PACRGL, TRIB3, SLX4IP, TMEM200B, POMK, ETS2,
THSD7A, CYP2F1, HDHD5, BMP8A, VCPIP1, LRRC8E, EFEMP2, LOC107985101, TPTE2, AIF1L, MRPL50, DDX6, FAM78A, SULT1A2, ADH4, ZBTB2, ARMC9, HM13, NICN1, SULT1C4, MYOZ1, IGSF10, CCDC117, KLC4, PRPF38B,
DCC, MEI4, MTLN, H2AC8, PPP1R9B, NCOR1, CCT3, MIDN, SYT12, GPBP1, CLDN18, GORASP2, NRG4, NTRK3, IGLON5, NFXL1, LRCH4, CNN3, CHMP5, ZFP14, TCTN1, PDHX, NUP93, TRMT61B, STARD13,
BLZF1, DNAJA1, AP3S1, ZNF536, OGFOD2, TBC1D22B, CDC14A, DHCR24
